# CPC014 A549 24H-BRD-K31841256-10.0

Organism: Homo sapiens
Source: Enrichr library LINCS L1000 Chem Pert
Set type: genes differentially expressed after treatment with a drug or compound
Resource: https://clue.io/

Up-regulated or higher (61):
- HSPA1L (heat shock protein family A (Hsp70) member 1 like)
- GTF2H2B (general transcription factor IIH subunit 2B (pseudogene))
- SFRP1 (secreted frizzled related protein 1)
- WSB2 (WD repeat and SOCS box containing 2)
- PTGDR (prostaglandin D2 receptor)
- PPIA (peptidylprolyl isomerase A)
- CUL5 (cullin 5)
- NQO2 (N-ribosyldihydronicotinamide:quinone dehydrogenase 2)
- LMO4 (LIM domain only 4)
- AKR1C2 (aldo-keto reductase family 1 member C2)
- HUNK (hormonally up-regulated Neu-associated kinase)
- TACC2 (transforming acidic coiled-coil containing protein 2)
- NRXN2 (neurexin 2)
- FOXF1 (forkhead box F1)
- MRFAP1L1 (Morf4 family associated protein 1 like 1)
- PRDX4 (peroxiredoxin 4)
- IL22RA1 (interleukin 22 receptor subunit alpha 1)
- DCAF11 (DDB1 and CUL4 associated factor 11)
- CNOT1 (CCR4-NOT transcription complex subunit 1)
- DNMT3L (DNA methyltransferase 3 like)
- KCNJ12 (potassium inwardly rectifying channel subfamily J member 12)
- CASP1 (caspase 1)
- CDC14A (cell division cycle 14A)
- AGO2 (argonaute RISC catalytic component 2)
- WSB1 (WD repeat and SOCS box containing 1)
- PRKCI (protein kinase C iota)
- FUBP1 (far upstream element binding protein 1)
- COLGALT2 (collagen beta(1-O)galactosyltransferase 2)
- ABI2 (abl interactor 2)
- HUS1 (HUS1 checkpoint clamp component)
- CBLL1 (Cbl proto-oncogene like 1)
- B9D2 (B9 domain containing 2)
- TNFAIP8 (TNF alpha induced protein 8)
- NRG1 (neuregulin 1)
- PRDX3 (peroxiredoxin 3)
- PPFIBP2 (PPFIB scaffold protein 2)
- PLCE1 (phospholipase C epsilon 1)
- ARID3B (AT-rich interaction domain 3B)
- NAV2 (neuron navigator 2)
- DPT (dermatopontin)
- ATP2B1 (ATPase plasma membrane Ca2+ transporting 1)
- PRR14 (proline rich 14)
- PATJ (PATJ crumbs cell polarity complex component)
- GNA15 (G protein subunit alpha 15)
- PRDM5 (PR/SET domain 5)
- TGFBR2 (transforming growth factor beta receptor 2)
- MRM1 (mitochondrial rRNA methyltransferase 1)
- JMJD7 (jumonji domain containing 7)
- DNAJC6 (DnaJ heat shock protein family (Hsp40) member C6)
- LSM14A (LSM14A mRNA processing body assembly factor)
- IGHM (immunoglobulin heavy constant mu)
- EIF3K (eukaryotic translation initiation factor 3 subunit K)
- ADARB1 (adenosine deaminase RNA specific B1)
- PRPF4 (pre-mRNA splicing tri-snRNP complex factor PRPF4)
- CCL17 (C-C motif chemokine ligand 17)
- ARMC6 (armadillo repeat containing 6)
- ADRA2B (adrenoceptor alpha 2B)
- DNMT1 (DNA methyltransferase 1)
- DNM1L (dynamin 1L)
- ADH5 (alcohol dehydrogenase 5 (class III), chi polypeptide)
- FOXC2 (forkhead box C2)

Down-regulated or lower (56):
ADAM17, CAPRIN1, EML3, AMDHD2, ATP6V1D, ARMCX6, OXCT1, CCND3, AMZ2, C6orf62, CALY, SCAND1, ADAM3A, ADGRB3, BCAT1, PLEKHM1, ESRRA, ADCY2, ATRX, MAPKAPK5, CYP2A7, ADM, RAB11FIP2, GM2A, CEP135,
MELK, HRH4, NUP93, HADHA, CIAO3, MRPS2, FXYD5, ZNF783, WDR83OS, ATP9A, AURKA, GBE1, DDX19A, ZNHIT2, CAPNS1, CENPC, CALR, PSMA7, BAZ1B, DAXX, DNAJC22, CD27, SASH3, EED, SH3BP5,
KIFBP, TIMELESS, CALM1, GRN, ATG12, TP53BP2
